ethanol homo sapiens gpl96 gds2767 chdir
Homo sapiens, Enrichr library Drug Perturbations from GEO 2014

Study: GDS2767
Set type: genes differentially expressed after treatment with a drug or compound
Resource: http://www.ncbi.nlm.nih.gov/geo/

Up-regulated or higher (180):
216577_AT, 217256_X_AT, 221419_S_AT, ACTR5, ADAM10, AF052160, AIDA, AK021609, AK021633, AKAP1, AL080233, ALDH5A1, ALDOB, ALOXE3, APC2, ASB8, ASTE1, ATF2, ATG5, AW969655, AW975117, BACH2, BCL2L13, BCL7B, BCLAF1,
BG399778, BNIP3, BTAF1, CAMP, CAPN7, CASR, CD164, CDC5L, CEBPZ, CHMP7, CLDND1, CLEC2B, CNOT8, COMMD8, COQ8A, COXFA4, CTR9, DDX28, DLG1, DNAJB9, DNAJC15, DOP1B, DPM1, EEF1E1, EIF2AK3,
EIF2S1, ESF1, EXOC5, EXOSC5, EZR, FBXO42, FLRT2, FLT3LG, FOXA2, GJB3, GLOD4, GMCL1, GPR183, GRIN1, HAPSTR1, HIF3A, HJURP, HNRNPUL1, HS2ST1, HSP90AA1, HSPA9, HSPH1, IGHD, IL33R, ILF3,
IPO5, IPO7, ITGA4, ITGB1BP1, ITM2A, JPT2, KYAT1, LDLRAP1, LIMD2, LIPE, LOC202181, LPAR6, LRPPRC, LRRN3, LSM1, LSM4, LUC7L3, LYSET, MALT1, MBNL1, MBTPS1, METTL18, MPV17, MYC, N4BP2L2,
NAP1L1, NFX1, NGRN, NOL6, NSD2, NUP160, NUP93, OMD, OTUD7B, PATZ1, PEBP1, PID1, PIK3R4, PNISR, POLR1C, POLR2K, POLR3E, POMZP3, PPBP, PPIL3, PPP2R2B, PRB1, PRKRA, PRPS1, PRR34,
PSG7, PSME3, QTRT2, RABL3, RASA3, RETREG1, RGCC, RNF6, RNMT, RPL17, RPL26, RPL35, RPL36A, RPL7, RSL24D1, RSRC2, RWDD1, SERPINB13, SGCA, SIN3B, SMARCA2, SMARCA5, SNRPD1, SRSF7, SS18,
SSBP2, SUB1, SUCLG2, SUCO, TAF1C, TAF7, TCEA2, THBS1, TIMM17A, TKTL1, TMEM254, TMEM50B, TNK2, TRAF6, TRAT1, TRIP11, TRMT13, TRMT61B, TSPAN6, TTC19, USP34, WDR48, WDR74, YIPF5, Z73903,
ZNF202, ZNF22, ZNF419, ZNF43, ZNHIT3

Down-regulated or lower (312):
208238_X_AT, 208246_X_AT, 210679_X_AT, 214964_AT, 217679_X_AT, ACKR2, ACOT7, ACSL1, ADAM28, ADM, AF007147, AF010144, AK023783, AK026679, AL049242, AL049260, AL049351, AL080112, AL512728, ALMS1, ALOX5, ALPK1, ANP32A, APAF1, APOE,
AQP9, ARHGAP26, ARID4A, ASAP1-IT1, ATM, ATP6V0B, ATP6V0E1, ATP7A, ATP8B1, ATXN1, AW836210, B4GALT1, BASP1, BCAP31, BCL6, BMP7, BUB1, C11orf71, CACNA2D2, CAMKK2, CASP8, CBX1, CCDC47, CCR1, CDC42EP3,
CDK19, CELF2, CFLAR, CLEC4A, CMTM6, COL7A1, COMT, CPD, CPNE3, CREB3L2, CREB5, CRK, CSF2RB, CTBP2, CTIF, CTNNA1, CUX1, CYP2B7P, CYP4F3, DAPP1, DBT, DCP2, DEGS1, DENND3, DICER1,
EEF1D, EHD1, ESS2, EXTL3, F5, FAM53C, FBXW12, FCGR2A, FDFT1, FFAR2, FGF18, FNDC3B, FPR1, FRY, FTH1, FZR1, G3BP1, GABARAPL3, GALE, GK3, GZMB, GZMH, H2AC18, H2AC19, H2AZ1,
HAL, HBG2, HCAR3, HERC5, HEXIM1, HIP1, HIPK1, HIPK3, HIRA, HLA-DPA1, HLA-DQB1, HMGB2, HSPA6, HTATIP2, IDS, IER3, IFI16, IFI44L, IFIT1, IFITM1, IGF2R, IGSF6, IL10RB, IL13RA1, IL18RAP,
IL1A, ILRUN, IQGAP1, IRF7, IRS2, ISG15, ITGAM, ITGAX, JARID2, KCNG2, KCNJ15, KDM4B, KIAA1654, KIRREL1, KLRD1, KPNA1, LAMP2, LAP3, LCP2, LILRA2, LIMK2, LITAF, LMO2, LPCAT4, LRRFIP1,
LYN, LYPLA1, LYST, MAFF, MAP3K5, MAPK14, MARCHF7, MARCKS, MBD2, MBP, MED13L, MGAM, MICB, MME, MMP9, MTMR6, MTSS2, MX1, MYL2, MYL4, MYO1C, MZT2B, N54942, NAIP, NAMPT,
NBN, NCF1C, NCOA2, NEDD9, NFAT5, NFATC1, NFIL3, NIBAN1, NKG7, NQO2, NR3C1, NT5C2, NUPR1, OGDHL, OPA1, P2RY13, PCDHGC3, PDE4C, PFKFB3, PHF21A, PITPNA, PLEKHM1, PLSCR1, PLXNC1, POFUT2,
POLR1B, POU2AF1, PPFIA4, PPP4R1, PRR11, PSD4, PSMB9, PTEN, PTENP1, PTGS2, PTP4A2, PTPRC, PTPRE, PTTG1IP, QTGAL, RAB27A, RAB29, RAB2A, RAB31, RAB40AL, RAD23B, RALGPS1, RAPGEF2, RARA, RCOR1,
RIPOR2, RLF, RNF24, RPL37A, RPS26, RRAGD, RREB1, RSAD2, RTN4, S100A1, SAA4, SASH1, SAT1, SEC14L1, SERINC4, SFTPB, SGSM2, SHOC2, SKIL, SLAMF8, SLC16A3, SLC26A10P, SLC2A14, SLC2A3, SLC35E1,
SMAD6, SMC1A, SOS2, SP100, SP110, SPAG9, SPATA2L, SRGAP2, SRGN, SRPK1, ST3GAL2, STAT1, STAU2, STX16, TAB2, TAPBP, TARP, TAX1BP3, TBL1X, TCP10L, TFE3, TGIF2, TGOLN2, THG1L, THSD4,
TLE3, TMCO1, TNFAIP6, TNFRSF10C, TNFSF10, TNPO1, TRDV3, TSPAN31, TTBK2, TUT7, TXNIP, TYMP, UBE2D2, UBN1, UBR5, USP18, USP3, USP4, VASH1, VDAC3, VNN2, WDFY3, WFS1, WRNIP1, WSB1,
WSB2, Z39557, ZBP1, ZBTB7A, ZC3H4, ZC3H7B, ZMYM2, ZNF160, ZNF44, ZNF467, ZNF652, ZNF721
